Silenced gene: ZNF396
Species: Homo sapiens
Database: CM4AI KOLF21J CRISPRi Gene Perturbation Atlas, Harmonizome

Up-regulated genes (275):
ABTB2, ACER3, ACKR1, ACKR2, ADAMTS6, ADGRF4, ADRA2B, ADRB2, AGXT2, AKNAD1, AKR1B15, ALDH3B2, ANGPTL7, ANKRD63, ARHGAP10, ARL2BP, ARL3, ARR3, ASCL1, ASMT, ATP6V0D2, AUTS2, AVP, AWAT1, AZGP1,
BBLN, BCO2, BMP5, C11orf87, C2CD4A, C4orf17, C8orf48, CADM1, CALD1, CALHM4, CAPNS2, CARD6, CATIP, CATSPERZ, CCDC102A, CCDC197, CCDC70, CCER2, CDH2, CDH22, CEMP1, CFAP107, CFAP206, CFAP53, CHAD,
CHPF2, CIROZ, CISH, CIST1, COMMD6, COPZ2, CPB2, CRYGN, CTSF, CWF19L1, CXorf65, CYB5A, CYP2F1, DACH1, DENND1A, DENND1B, DHDH, DLGAP4, DLK1, DLX3, DLX6, DNAJB12, DNAJC16, DPEP2, DPH1,
DPP10, DPP9, DSPP, DVL1, DYTN, EDN2, EGR2, EGR3, ENC1, ENTHD1, ENTPD8, EPHA5, ERFL, EXOC1L, EXT2, EZHIP, FBN2, FBXO47, FOXC1, FOXP2, FPR1, FZD5, GABRG1, GATA1, GATA4,
GHDC, GLIS3, GNAT1, GPAT2, GPC3, GPM6A, GPR179, GPR68, GPR83, GUCY1A1, H2BW1, H2BW2, HCRTR1, HESX1, HIC1, HMGA2, HSH2D, HSPB2, IER5L, IKZF3, IMPG2, INHA, IQANK1, IRX5, ISL1,
ISL2, ISM2, ITGB7, ITGBL1, JCHAIN, KCNA5, KCNE4, KCNS1, KDM1B, KIAA1755, KLF12, KPNA5, KRT83, KRTAP5-3, LITAFD, LPAR6, LRRC31, LRRN2, LSMEM1, LYZL1, MAF, MAML3, MAP3K7CL, MDK, MGAM2,
MINDY4B, MPC2, MPO, MPP4, MROH8, MS4A12, MSN, MUC15, MYEF2, MYO3B, MYOM2, NAALAD2, NDP, NEDD4L, NHLRC4, NIM1K, NKX2-1, NKX2-3, NNMT, NR1H4, NTRK1, NUAK2, OCLN, OCM, OLFM3,
OR2A1, OR4D2, OR6B1, OR6C76, PALLD, PAMR1, PAX8, PCBP2, PCDH7, PCDHB9, PCDHGB1, PEAK3, PHACTR3, PIK3R3, PIK3R6, PKD2L1, PLA2G12B, PPBP, PPP1CB, PRAM1, PRSS36, PTPN5, RAB36, RAB7B, RAPH1,
RAX, RESF1, RMND5A, RNF185, RNF213, RPL3L, RRAGD, RSPO3, RTP3, S100A2, SAMD11, SCIMP, SCN4B, SEL1L3, SEMA3E, SEMA6D, SIX1, SIX6, SLC15A3, SLC35E2B, SLC35E4, SLC37A2, SLC6A2, SLX1A, SMIM10,
SMIM35, SMS, SMURF2, SOX11, SOX5, SOX6, SP5, SPAM1, SPG11, SPMIP7, SPP1, SSX5, ST8SIA4, STEEP1, STPG4, STX5, SYCP2, SYT7, TBC1D28, TCEA3, TCTN1, TEAD3, TESK1, TEX101, THUMPD3,
TLDC2, TLE4, TMPRSS11A, TMSB4X, TNFRSF11B, TNNI2, TOMT, TP53I3, TREX2, TRIM7, TRPM5, TSPAN12, UCP1, VAX1, WEE1, WNT9B, XKRX, ZBED6, ZCCHC2, ZIC1, ZNF274, ZNF366, ZNF423, ZNF878, ZYX
